ALK_druginhibition_187_GSE50803
Homo sapiens, Enrichr library Kinase Perturbations from GEO

Study: GSE50803
Set type: genes differentially expressed after knockdown, knockout, mutation or overexpression of the named gene
Resource: http://www.ncbi.nlm.nih.gov/geo/

Up-regulated or higher (300):
ABCD3, ABHD10, ABL2, ACAD8, ACSL3, ADD3, ADNP, AFTPH, AHCY, AIDA, AKR1B1, AKR7A2, ANKMY2, ANKRD20A11P, ANLN, AP2M1, AP2S1, APH1B, APPL1, ARF2P, ARFGAP2, ARL6IP1, ARL8B, ARMCX6, ASL,
ATF4, ATF7IP, ATOSA, ATP5IF1, ATP6V1A, ATRX, BASP1, BCAS2, BCHE, BEX3, BIRC5, BLOC1S5, BLVRB, BMI1, BNIP3L, BRF2, BRIP1, BTN3A3, BUB1B, C3orf38, C6orf62, CAPNS1, CASP6, CCDC15, CCDC28A,
CCNE2, CCNG1, CCNI, CDC6, CDCA3, CDK17, CDT1, CENPA, CENPC, CENPF, CENPK, CENPL, CENPU, CEP120, CEP350, CEP57, CEP70, CEP76, CGRRF1, CLCN3, CMAS, CNOT1, COQ5, CREBL2, CREG1,
CSRNP2, CTDSPL2, CTNNAL1, CXADR, CXXC5, DDB2, DEDD2, DHX40, DLAT, DNAJB14, DNAJC9, DSN1, DUSP10, DUSP11, DUT, DYNLL1, E2F8, EDEM1, ELF2, EME1, ENSA, FAM168A, FAM199X, FANCI, FBXO8,
FDFT1, FNTA, FRA10AC1, FRYL, FTH1, G2E3, GABARAPL2, GARRE1, GDE1, GKAP1, GLIS2, GNAI1, GPAM, GPX4, GXYLT1, H2AC6, H2AZ2, H2BC9, HAUS3, HBP1, HELZ, HJURP, HMGB3, HMGCR, HMGCS1,
IMMP1L, IPO5, IQGAP1, IREB2, KANSL1, KATNA1, KCTD20, KIF18B, KIF22, KLHDC2, KLHL24, KLHL7, KMT2E, KNSTRN, LAMC1, LAMP2, LASP1, LKAAEAR1, LRRC37B, MAP1LC3B, MASTL, MBD4, MBTPS1, MCM5, MED23,
MICA, MICB, MIS18A, MKI67, MKRN1, MMUT, MOSPD2, MPHOSPH9, MRI1, MRPL10, MSN, MSRB1, MVK, MYO6, NAA60, NAP1L1, NAPB, NCAPG, NCAPH, NDUFA6, NDUFS4, NDUFS8, NEK2, NEK7, NEMP1,
NEU1, NFU1, NIPBL, NPC2, NR2C2, NUDT6, NUSAP1, NXF1, OARD1, ORC6, OTUD6B-AS1, PARP2, PBK, PCGF2, PCYOX1, PDK2, PHF13, PHF19, PJA2, PLAG1, PMM1, PNISR, PNRC2, POC5, PPP3CA,
PRIM1, PSMC2, PSMC3IP, PSPC1, PTPRH, PTTG1, PXK, RAD21, RB1CC1, RBL2, RBM23, RELCH, RETREG2, RFC2, RMI1, RNFT1, RPS6KC1, RSBN1, RSPRY1, RTCA, RTL6, RTN3, RUSC1, S100A10, SAMD9,
SAXO6, SERINC1, SERTAD2, SERTAD3, SH3BGRL, SKA2, SLBP, SLC25A12, SLC25A40, SLC27A1, SLC35D1, SMIM14, SNAPIN, SNX6, SPAG9, SPATA7, SPC25, SPDL1, SRP68, STIL, STK36, SUMO2, SYNRG, TAF9B, TBC1D10B,
TBC1D4, TCEAL9, TEX19, TIA1, TMEM101, TMEM107, TMEM120A, TMEM170B, TMEM38B, TOB1, TOPBP1, TOR1AIP1, TPST1, TRAPPC8, TROAP, TSC1, TSPYL4, TTK, TUBA1A, TUFT1, TXNIP, UBE2A, UBE2C, UBE2E3, UBE2G1,
UBE2R2, UBE2T, UBR1, UHRF1, URGCP, USP1, VAMP7, VPS4B, VPS8, WDR47, WHAMM, WIPF2, YAP1, YPEL5, YWHAZ, ZBTB5, ZC3H7A, ZMYM1, ZNF148, ZNF431, ZNF438, ZNF512, ZNF581, ZNF638, ZNHIT3

Down-regulated or lower (300):
AATF, ABCC1, ADO, AGPAT5, AIRIM, AK2, ALAS1, ALG10, ALKAL2, ALKBH2, AMD1, AQP9, ARF4, ARF6, ARL4A, ARL5A, ASPHD2, ATF1, ATG101, ATP13A3, AUP1, BATF3, BCL2A1, BCS1L, BHLHE40,
BICD2, BIRC3, BYSL, BZW2, C11orf24, C12orf75, CAPZB, CASP4, CCDC125, CCDC86, CD163, CD40, CD59, CD93, CDK8, CEBPZ, CHST11, CISD1, CNBP, COA4, COA6, CST7, CSTF3, CTSB, CTSLP8,
CYTIP, DAD1, DDX18, DDX21, DDX24, DENND2D, DGAT2, DIS3, DLEU1, DNAJB1, DNAJC25, DPH3, DPM2, DTD2, DTX3L, DUS2, DUSP6, DYNLT1, DYRK2, EEF1AKMT3, EIF1AX, EIF2S1, EIF3J, EIF3M, ELOVL6,
ENOPH1, ETS2, EXOSC4, FAM107B, FAM89A, FBN1, FBXO45, FCER1G, FERRY3, FNDC3B, FOSL2, G0S2, GADD45A, GALM, GALNT2, GAS2L1, GK3, GOLT1B, GPR84, GRPEL1, GTPBP4, GZMA, GZMB, HAUS6, HHEX,
HOMER1, HSD17B7, HSD3B7, HSPA5, HSPH1, IER2, IFRD2, IGSF11, IL1R2, IL1RAP, IL2RA, IL4R, INAFM2, IRF2BPL, IWS1, JPT1, JUNB, KDELR2, KRI1, LEPROTL1, LGALS8, LIMK2, LIMS3, LINS1, LOC102606465,
LOC441178, LOC731424, LRP10, LSG1, LYAR, LYPLA1, LYRM1, MAK16, MALL, MALSU1, MAP3K20, MAPKAP1, MAPKAPK3, MAT2A, MCTP2, METTL13, MGC27345, MIEF1, MIEN1, MIF4GD, MLEC, MLKL, MRPL30, MRPL36, MTPAP,
MTUS1, MYG1, NAMPT, NANP, NDRG1, NEDD8, NFIL3, NFKBIZ, NGRN, NIP7, NMD3, NOB1, NOD2, NOP14, NOP2, NOP56, NUDCD1, NUP35, NUS1, NXT1, OGFR, OR51B2, OSBPL6, PA2G4, PAICS,
PCNX1, PDCD2L, PFDN2, PFKFB3, PGS1, PHB1, PIM3, PLA2G4A, PLAUR, PLGRKT, PNO1, PNP, PNPO, PNPT1, POMP, PPIF, PPM1F, PPRC1, PRDX4, PRF1, PRNP, PROSER1, PRPF4, PTS, PUS1,
PUS7, PWP1, RAC2, RAD23B, RASA2, RBKS, RGS16, RGS19, RGS2, RLIG1, RND3, RNF125, RNF138, RNF149, RPL5, RUBCNL, RXYLT1, S1PR1, SAR1A, SEMA4B, SEPHS2, SERBP1, SERPINB1, SESN2, SF3B4,
SGMS2, SH2D2A, SINHCAF, SLAIN1, SLC16A1, SLC25A19, SLC25A32, SLC25A33, SLC26A4, SLC2A3, SLC41A1, SLC43A3, SLC51A, SLC71A1, SNHG15, SNHG17, SNHG19, SOCS3, SOWAHC, SP110, SPCS3, SPHK1, SRA1, SRP19, SRPRB,
STING1, STPG3-AS1, SUSD6, SYNCRIP, SYPL1, TANK, TFIP11, TGFBR2, TIMMDC1, TLE3, TMEM167A, TMEM260, TMEM64, TMX2, TNFRSF21, TNFRSF8, TNFSF10, TOMM5, TOP1, TP53RK, TRIM27, TRIM38, TRMT10C, TRMT6, TRNT1,
TSEN54, TSHZ3, TSR1, TTLL12, TUBA4A, UAP1, UBE2N, UCK2, UGCG, UHRF2, UPK1B, URB2, USP31, UTP3, UTP4, VEGFA, WDR4, ZBTB21, ZKSCAN1, ZNF146, ZNF195, ZNF239, ZNF275, ZNG1A, ZNRF1
